Organism: Homo sapiens
Source: Enrichr library LINCS L1000 Chem Pert
Set type: genes differentially expressed after treatment with a drug or compound
Resource: https://clue.io/

Up-regulated or higher (29):
- ALDOB (aldolase, fructose-bisphosphate B)
- ANAPC5 (anaphase promoting complex subunit 5)
- ANKRA2 (ankyrin repeat family A member 2)
- BBIP1 (BBSome interacting protein 1)
- CCND1 (cyclin D1)
- CHN2 (chimerin 2)
- COCH (cochlin)
- DHX29 (DExH-box helicase 29)
- DPT (dermatopontin)
- DUSP6 (dual specificity phosphatase 6)
- FANCI (FA complementation group I)
- IL16 (interleukin 16)
- LGI1 (leucine rich glioma inactivated 1)
- MLEC (malectin)
- NPHP4 (nephrocystin 4)
- PHKA1 (phosphorylase kinase regulatory subunit alpha 1)
- POLR1HASP (POLR1H antisense, pseudogene)
- PTMA (prothymosin alpha)
- PWP1 (PWP1 homolog, endonuclein)
- TBC1D1 (TBC1 domain family member 1)
- VIPAS39 (VPS33B interacting protein, apical-basolateral polarity regulator, spe-39 homolog)
- ZNF83 (zinc finger protein 83)
- ZNF839 (zinc finger protein 839)
- ZNF84 (zinc finger protein 84)
- ZNRF4 (zinc and ring finger 4)
- ZPBP (zona pellucida binding protein)
- ZRSR2 (zinc finger CCCH-type, RNA binding motif and serine/arginine rich 2)
- ZSCAN12 (zinc finger and SCAN domain containing 12)
- ZYX (zyxin)

Down-regulated or lower (18):
PRLH, TRPM3, DKK3, ABHD5, ELAVL1, DDX17, BLK, DPY19L2P2, KNOP1, AURKA, CDKN2D, ABHD6, DNAJC16, AP3S2, SNTB2, PTPRC, DIAPH1, EGLN1

Set: CPC011 VCAP 24H-cefatrizine propylene glycol-10.0
